Organism: Homo sapiens
Source: CM4AI KOLF21J CRISPRi Gene Perturbation Atlas, Harmonizome

Up-regulated genes (227):
A4GALT, ACP3, ACTL7A, ADAD2, ADAM7, ADGRA1, ADIRF, ALG10B, ALOX15B, ALS2, AMBP, ANKS4B, ANXA1, APBA1, ARHGAP10, ARHGAP20, ARID2, ASB5, ATOH1, BCAS1, BMX, C11orf96, C16orf46, C1orf185, C1QL2,
C1QTNF9, C3orf80, C4orf17, CACNA1S, CALCA, CALHM5, CAMKK1, CBX4, CCL15, CCR3, CD22, CD79A, CDH19, CDK5R2, CFAP47, CHIT1, CHRND, CIMAP2, CITED1, CLDN14, CLEC20A, CLEC4C, CPLANE2, CPLX4, CPNE6,
CSF1R, CTRC, CXCL14, CXCR4, CYP21A2, DAPK1, DCDC2C, DDX47, DEFB109B, DLX4, DNAAF19, DNAJC30, DNAJC5B, EFCAB12, EMP1, ERICH6B, ERVW-1, ETNPPL, EZH1, FAM163B, FAM240C, FCSK, FKBP1C, GASK1A, GBP3,
GBX2, GJC2, GOLGA6L4, GOLGA8H, GON4L, GPAT2, GPR155, GPR33, GPR37L1, GPR52, GPR75, GRAMD2A, GRXCR2, HARS1, HLA-DPA1, HNF1A, ICAM4, IGF2, IGIP, IL2RB, IL36G, IRAG2, IRF5, IRX1, ISL2,
ISM2, ITGAL, ITGB2, KCNA2, KCTD16, KIAA1210, KIF23, KLHL10, KLHL35, KLK2, KLK6, KRT80, LILRB3, LIME1, LMOD3, LOC124901449, LRRC72, LY86, MAEL, MAGEB17, MAS1, MB, MDFIC2, MESP1, MOS,
MPST, MROH2A, MS4A3, MS4A5, MYO7B, NFIX, NMBR, NPAS4, NPC1L1, NPFF, NR1I3, NUTM2G, NVL, OCIAD1, ODAPH, OIT3, OR10AG1, OR2B6, OR2W3, OR52N1, OR56A3, OR8D4, OR9Q1, OTOF, PAX6,
PCDH8, PCDHA11, PHOSPHO1, PKP1, PLA2G4D, PLCB4, PLEKHG1, PLET1, PNPLA1, PPY, PRCD, PRDM12, PRODH2, PROP1, PRR22, PRSS38, PRSS41, PTP4A1, RBFOX2, RBPMS, RDH16, RNF222, RPH3AL, SAG, SCEL,
SCN10A, SCN3A, SCRG1, SGK2, SIRPB2, SLC22A24, SLC22A7, SLC26A4, SLC2A2, SLC2A9, SLC44A4, SLITRK1, SNX31, SOX1, SOX14, SP6, SPDEF, SPEGNB, SPEM2, SRGN, SYNGR4, SYT15, TAT, TBX22, TCAP,
TCF24, TF, THBD, THRSP, THTPA, TMEM132D, TMEM182, TMEM217, TMEM238L, TMEM35A, TMPPE, TNFRSF14, TNR, TPSB2, TRIM10, TRIM74, TRIO, TSNAXIP1, TSPAN19, TTC36, TUBA4B, UMPS, UTS2, VSIG10L2, WWC3,
ZNF132, ZNF366

Silenced gene: CCDC87
